Organism: Homo sapiens
Source: Harmonizome dataset DeepCoverMOA Drug Mechanisms of Action
Set type: drug perturbation
Association: gene-small molecule associations by differential expression of gene following small molecule perturbation
Measurement: protein expression by mass spectrometry

High expression (100):
ARHGAP22 TTN KLHL23 KDM6B HBB REV3L SUGCT LRP5 RNF6 NBEAL1 CELSR3 TRAF6 SBSN RNF181 INSR ACTBL2 HDAC11 WNT10B SEMA4D SET FLNA ISYNA1 TTLL4 FLII ALS2CL
DCLRE1A NEK4 UNC13D TCHP NUDT16 NCKAP1L DR1 DNPH1 BRF2 KBTBD11 CDA YDJC NAP1L1 CYTH2 LAMP2 ASTE1 AURKAIP1 NEMP1 SS18L1 IGFN1 IP6K2 PSMB9 RTEL1 PLA2G12A C12orf60
LSM3 ACAD10 TIMM10B ZBED5 WASHC3 FKBP1A FLCN ALG13 CRTC3 CCDC9 PTPMT1 IQCB1 ONECUT3 TECPR1 F8A1 R3HCC1L GLRX SELENOF H3-3A SYPL1 F8 KPTN LASP1 ENTPD2 AGFG2
POLR2I ELK3 CD40 RPS12 TSC22D1 PFKFB1 PLEKHG6 H2BC18 TRIB3 HMGN4 METAP1D PDCD2L TRIM15 PLEKHG4 TBC1D2B ENO1 XIRP1 VGLL4 ADAM22 NOL3 TSSC4 MAX INPP5J TMEM184C NPHP1

Low expression (100):
- ZFP37 (ZFP37 zinc finger protein)
- CCNDBP1 (cyclin D1 binding protein 1)
- ARID5B (AT-rich interaction domain 5B)
- SYTL2 (synaptotagmin like 2)
- RNF113A (ring finger protein 113A)
- FAM241B (family with sequence similarity 241 member B)
- CYP4F22 (cytochrome P450 family 4 subfamily F member 22)
- ARHGAP44 (Rho GTPase activating protein 44)
- ZNF623 (zinc finger protein 623)
- CES3 (carboxylesterase 3)
- CERK (ceramide kinase)
- HSPA1L (heat shock protein family A (Hsp70) member 1 like)
- PSEN1 (presenilin 1)
- AMPD1 (adenosine monophosphate deaminase 1)
- TTC21B (tetratricopeptide repeat domain 21B)
- MAN1A2 (mannosidase alpha class 1A member 2)
- CRIM1 (cysteine rich transmembrane BMP regulator 1)
- ZNF865 (zinc finger protein 865)
- PHLDB3 (pleckstrin homology like domain family B member 3)
- PAK5 (p21 (RAC1) activated kinase 5)
- SYN1 (synapsin I)
- NDFIP1 (Nedd4 family interacting protein 1)
- MIPOL1 (mirror-image polydactyly 1)
- CLTA (clathrin light chain A)
- ZNF362 (zinc finger protein 362)
- CCNF (cyclin F)
- IGFBP5 (insulin like growth factor binding protein 5)
- LRRC49 (leucine rich repeat containing 49)
- ALDH1A1 (aldehyde dehydrogenase 1 family member A1)
- BAZ2B (bromodomain adjacent to zinc finger domain 2B)
- RWDD3 (RWD domain containing 3)
- PRKAA2 (protein kinase AMP-activated catalytic subunit alpha 2)
- PRG4 (proteoglycan 4)
- SPHK2 (sphingosine kinase 2)
- PPM1H (protein phosphatase, Mg2+/Mn2+ dependent 1H)
- CNTNAP1 (contactin associated protein 1)
- ADCY9 (adenylate cyclase 9)
- FARP1 (FERM, ARH/RhoGEF and pleckstrin domain protein 1)
- ACE (angiotensin I converting enzyme)
- ALKBH5 (alkB homolog 5, RNA demethylase)
- MCL1 (MCL1 apoptosis regulator, BCL2 family member)
- RAB5IF (RAB5 interacting factor)
- MAP3K21 (mitogen-activated protein kinase kinase kinase 21)
- SDCCAG8 (SHH signaling and ciliogenesis regulator SDCCAG8)
- CHST15 (carbohydrate sulfotransferase 15)
- ATP2C2 (ATPase secretory pathway Ca2+ transporting 2)
- AXIN2 (axin 2)
- EIF5A2 (eukaryotic translation initiation factor 5A2)
- TRAPPC2 (trafficking protein particle complex subunit 2)
- ZNF354B (zinc finger protein 354B)
- MIF4GD (MIF4G domain containing)
- ACTN3 (actinin alpha 3)
- PGAP4 (post-GPI attachment to proteins GalNAc transferase 4)
- HM13 (histocompatibility minor 13)
- FOXO1 (forkhead box O1)
- SCYL3 (SCY1 like pseudokinase 3)
- HYCC2 (hyccin PI4KA lipid kinase complex subunit 2)
- RPGR (retinitis pigmentosa GTPase regulator)
- EXT1 (exostosin glycosyltransferase 1)
- ZNF587 (zinc finger protein 587)
- PTBP1 (polypyrimidine tract binding protein 1)
- CBARP (CACN subunit beta associated regulatory protein)
- NUCB2 (nucleobindin 2)
- R3HDM4 (R3H domain containing 4)
- TRAPPC9 (trafficking protein particle complex subunit 9)
- ZNF524 (zinc finger protein 524)
- BMPR1A (bone morphogenetic protein receptor type 1A)
- UHMK1 (U2AF homology motif kinase 1)
- SLC25A44 (solute carrier family 25 member 44)
- SNX25 (sorting nexin 25)
- COL14A1 (collagen type XIV alpha 1 chain)
- COX16 (cytochrome c oxidase assembly factor COX16)
- HDDC3 (HD domain containing 3)
- ATP8B1 (ATPase phospholipid transporting 8B1)
- CCDC73 (coiled-coil domain containing 73)
- DENND2D (DENN domain containing 2D)
- HSCB (HscB mitochondrial iron-sulfur cluster cochaperone)
- ZFHX2 (zinc finger homeobox 2)
- BDH2 (3-hydroxybutyrate dehydrogenase 2)
- TADA2A (transcriptional adaptor 2A)
- TRIM41 (tripartite motif containing 41)
- MFF (mitochondrial fission factor)
- MIMS2 (mitochondrial inner membrane structural 2)
- SORBS1 (sorbin and SH3 domain containing 1)
- CACNA2D2 (calcium voltage-gated channel auxiliary subunit alpha2delta 2)
- ALG12 (ALG12 alpha-1,6-mannosyltransferase)
- BET1L (Bet1 golgi vesicular membrane trafficking protein like)
- WDR25 (WD repeat domain 25)
- RBKS (ribokinase)
- QTGAL (queuosine-tRNA galactosyltransferase)
- HSPA8 (heat shock protein family A (Hsp70) member 8)
- SVIP (small VCP interacting protein)
- ITPRIPL1 (ITPRIP like 1)
- FAM110C (family with sequence similarity 110 member C)
- CMC1 (C-X9-C motif containing 1)
- HBA1 (hemoglobin subunit alpha 1)
- ARL15 (ARF like GTPase 15)
- CPN1 (carboxypeptidase N subunit 1)
- DBNL (drebrin like)
- COPRS (coordinator of PRMT5 and differentiation stimulator)

Gene list: Sapropterin
Link: https://pubchem.ncbi.nlm.nih.gov/compound/135402045
